Organism: Homo sapiens
Source: Enrichr library LINCS L1000 Chem Pert
Set type: genes differentially expressed after treatment with a drug or compound
Resource: https://clue.io/

Up-regulated or higher (49):
- ALDOB (aldolase, fructose-bisphosphate B)
- CDH3 (cadherin 3)
- FH (fumarate hydratase)
- APOOL (apolipoprotein O like)
- AMT (aminomethyltransferase)
- CCR9 (C-C motif chemokine receptor 9)
- LOC100170939
- CLN3 (CLN3 lysosomal/endosomal transmembrane protein, battenin)
- MVB12B (multivesicular body subunit 12B)
- SYNGR3 (synaptogyrin 3)
- AP1M2 (adaptor related protein complex 1 subunit mu 2)
- ERLIN1 (ER lipid raft associated 1)
- ATP6V1E1 (ATPase H+ transporting V1 subunit E1)
- RITA1 (RBPJ interacting and tubulin associated 1)
- LOXL1 (lysyl oxidase like 1)
- DOCK6 (dedicator of cytokinesis 6)
- MBNL2 (muscleblind like splicing regulator 2)
- ERGIC3 (ERGIC and golgi 3)
- METTL4 (methyltransferase 4, N6-adenosine)
- CASP6 (caspase 6)
- B3GALT1 (beta-1,3-galactosyltransferase 1)
- ASGR2 (asialoglycoprotein receptor 2)
- ANKRD12 (ankyrin repeat domain 12)
- TAFAZZIN (tafazzin, phospholipid-lysophospholipid transacylase)
- CD81 (CD81 molecule)
- RPAP1 (RNA polymerase II associated protein 1)
- CRYGC (crystallin gamma C)
- ANGPT2 (angiopoietin 2)
- EP300 (EP300 lysine acetyltransferase)
- MELK (maternal embryonic leucine zipper kinase)
- NOC2L (NOC2 like nucleolar associated transcriptional repressor)
- BAG3 (BAG cochaperone 3)
- AMZ2 (archaelysin family metallopeptidase 2)
- APBB2 (amyloid beta precursor protein binding family B member 2)
- SH3BP5 (SH3 domain binding protein 5)
- TMEM258 (transmembrane protein 258)
- CLEC4M (C-type lectin domain family 4 member M)
- SNHG20 (small nucleolar RNA host gene 20)
- AJAP1 (adherens junctions associated protein 1)
- HSPH1 (heat shock protein family H (Hsp110) member 1)
- HOXD9 (homeobox D9)
- C11ORF48
- GYS1 (glycogen synthase 1)
- PTK2B (protein tyrosine kinase 2 beta)
- BHMT2 (betaine--homocysteine S-methyltransferase 2)
- USP14 (ubiquitin specific peptidase 14)
- KCND3 (potassium voltage-gated channel subfamily D member 3)
- CDHR1 (cadherin related family member 1)
- TJAP1 (tight junction associated protein 1)

Down-regulated or lower (30):
- AFF1 (ALF transcription elongation factor 1)
- AOX1 (aldehyde oxidase 1)
- APEH (acylaminoacyl-peptide hydrolase)
- ATXN7L1 (ataxin 7 like 1)
- BEX4 (brain expressed X-linked 4)
- CA14 (carbonic anhydrase 14)
- CDC14A (cell division cycle 14A)
- CDC14B (cell division cycle 14B)
- DSN1 (DSN1 component of MIS12 kinetochore complex)
- ENPP1 (ectonucleotide pyrophosphatase/phosphodiesterase 1)
- HLA-DRA (major histocompatibility complex, class II, DR alpha)
- HUNK (hormonally up-regulated Neu-associated kinase)
- HUS1 (HUS1 checkpoint clamp component)
- HYOU1 (hypoxia up-regulated 1)
- IGFBP1 (insulin like growth factor binding protein 1)
- IGFBP2 (insulin like growth factor binding protein 2)
- LOC644450
- MRM1 (mitochondrial rRNA methyltransferase 1)
- NMT1 (N-myristoyltransferase 1)
- NPAS2 (neuronal PAS domain protein 2)
- NPY (neuropeptide Y)
- OTOF (otoferlin)
- PDIA6 (protein disulfide isomerase family A member 6)
- PSMB10 (proteasome 20S subunit beta 10)
- RFC5 (replication factor C subunit 5)
- SHTN1 (shootin 1)
- SUGCT (succinyl-CoA:glutarate-CoA transferase)
- TAF6 (TATA-box binding protein associated factor 6)
- TMEM230 (transmembrane protein 230)
- ZNF821 (zinc finger protein 821)

Gene list: CPC017 MCF7 6H-mdm2 inhibitor-10.0
